# CPC014 NPC 24H-hy-11005-10.0

Organism: Homo sapiens
Source: Enrichr library LINCS L1000 Chem Pert
Set type: genes differentially expressed after treatment with a drug or compound
Resource: https://clue.io/

Up-regulated or higher (56):
- ZNF821 (zinc finger protein 821)
- PRY (PTPN13 like Y-linked)
- SPINK2 (serine peptidase inhibitor Kazal type 2)
- IL16 (interleukin 16)
- KDM4A (lysine demethylase 4A)
- CTRB2 (chymotrypsinogen B2)
- NRXN2 (neurexin 2)
- CYP2E1 (cytochrome P450 family 2 subfamily E member 1)
- DPF2 (double PHD fingers 2)
- KAT7 (lysine acetyltransferase 7)
- DYNC1LI2 (dynein cytoplasmic 1 light intermediate chain 2)
- RPA1 (replication protein A1)
- INPP5B (inositol polyphosphate-5-phosphatase B)
- MTMR7 (myotubularin related protein 7)
- BRD3OS (BRD3 opposite strand)
- NPEPL1 (aminopeptidase like 1)
- PPP1R14B (protein phosphatase 1 regulatory inhibitor subunit 14B)
- FOXM1 (forkhead box M1)
- ZKSCAN5 (zinc finger with KRAB and SCAN domains 5)
- MVB12B (multivesicular body subunit 12B)
- COMMD8 (COMM domain containing 8)
- CACNA1G (calcium voltage-gated channel subunit alpha1 G)
- LDHC (lactate dehydrogenase C)
- MT1G (metallothionein 1G)
- KRT84 (keratin 84)
- CCND2 (cyclin D2)
- ADCYAP1 (adenylate cyclase activating polypeptide 1)
- MAP2K2 (mitogen-activated protein kinase kinase 2)
- CHIC2 (cysteine rich hydrophobic domain 2)
- CYP1A2 (cytochrome P450 family 1 subfamily A member 2)
- AK2 (adenylate kinase 2)
- NBR1 (NBR1 autophagy cargo receptor)
- GNL3L (G protein nucleolar 3 like)
- MEIS3P1 (Meis homeobox 3 pseudogene 1)
- CAPZA2 (capping actin protein of muscle Z-line subunit alpha 2)
- NCR3 (natural cytotoxicity triggering receptor 3)
- CRELD2 (CRELD disulfide isomerase 2)
- ADCY1 (adenylate cyclase 1)
- ADRA1A (adrenoceptor alpha 1A)
- SEC63 (SEC63 protein translocation regulator)
- REEP4 (receptor accessory protein 4)
- PRPF4 (pre-mRNA splicing tri-snRNP complex factor PRPF4)
- NEU2 (neuraminidase 2)
- KBTBD11 (kelch repeat and BTB domain containing 11)
- PKLR (pyruvate kinase L/R)
- PNLIPRP2 (pancreatic lipase related protein 2 (gene/pseudogene))
- HIF1A (hypoxia inducible factor 1 subunit alpha)
- ZNF10 (zinc finger protein 10)
- ATP5PF (ATP synthase peripheral stalk subunit F6)
- DMWD (DM1 locus, WD repeat containing)
- PPARG (peroxisome proliferator activated receptor gamma)
- KHDRBS3 (KH RNA binding domain containing, signal transduction associated 3)
- IGKC (immunoglobulin kappa constant)
- AAGAB (alpha and gamma adaptin binding protein)
- BZW2 (basic leucine zipper and W2 domains 2)
- CEP104 (centrosomal protein 104)

Down-regulated or lower (67):
ACAT2, ACSBG1, AKT1, ALDH7A1, ALX3, AMACR, ANK2, ARHGAP25, ARHGEF18, ASAP3, ASIC2, ASPH, ATP5MG, ATP6V1G1, AVEN, BCR, BHLHE40, BNIP3L, C11orf71, CALCRL, CALM1, CAPRIN1, CARHSP1, CASP3, CD207,
CDKN2D, CHD7, COLGALT2, CSN1S1, CYLD, DCUN1D4, DPM3, DPT, DR1, DUSP4, EDA, EGR1, EPM2AIP1, FAM149B1, FUBP1, GAPDH, GGA2, GOLGB1, HADH, HDC, HFE, HIVEP2, HMGCR, HMGCS1, HNRNPA3,
KIR3DL1, MAPKAPK5, NPR2, NR2F6, NTRK2, PGRMC1, PIN1, PRKACA, RAB11B, RAI14, RALA, RALB, RETREG2, RPAP1, TMCO1, TPD52L2, ZNF586
